Palmostatin-B
Homo sapiens, Enrichr library LINCS L1000 Chem Pert Consensus Sigs

Set type: genes differentially expressed after treatment with a drug or compound
Resource: https://maayanlab.cloud/sigcom-lincs/#/Download

Up-regulated or higher (245):
ACLY ACP6 ACTN1 AK2 ALOX5AP AMDHD2 ANP32E APH1A ARL6IP5 ASRGL1 ATP5F1C ATP5PF ATP6V0E2 AUTS2 BBOX1 BHLHE41 BPHL BSPRY CA2 CADM1 CAPZB CARHSP1 CCNB1IP1 CCR7 CD200
CD53 CD74 CDC20 CDC25B CDC42 CDH1 CDH2 CEACAM1 CETN2 CHD7 CHGB CIAO3 CLDN3 COG7 COL11A1 COL4A2 COPS7A CRYBG1 CRYL1 CSTA CTSB CTSG CTSH CTSZ CX3CR1
CXCL10 CXCL13 DACH1 DCBLD2 DCUN1D4 DEFB1 DIP2C DSP EAPP EDNRB EFNB2 EHBP1 ELAVL1 ENO2 ENPP2 EPAS1 EPHB2 ESR1 F2R FABP7 FAM162A FCER1A FGF9 FLG FLNA
FLNB FPGS FRMD4B FSD1 FTO FYB1 GDI2 GINS1 GLDC GNAS GPATCH8 GPM6B GPX3 GSN HACD1 HACD3 HAL HEBP2 HLA-A HLA-B HLA-DPA1 HLA-DPB1 HLA-DQA1 HLA-DRA HLA-DRB1
HLX HNMT HNRNPUL2 HOOK2 HOXB6 HOXB7 HPGD HSP90AA1 HSPA6 IARS2 ID3 ID4 IDI1 IFI16 IL6ST INA INAVA IPCEF1 ITGA6 IVNS1ABP KCTD12 KHDRBS3 KIF5C KLK7 KRT10
KRT14 KRT2 LAPTM5 LCP2 LSM2 LSM3 LSM5 LTB MAGT1 MAL MAP7 MARCKS MGAT4A MMP12 MMP7 MRPL39 MRPS16 MS4A6A MSMO1 MYB MYBL2 MYCL MYLK MYO5C NDRG4
NDUFC1 NPR1 NPTX1 NPY NR3C1 NRN1 NRP1 NSDHL P2RY14 PCCB PCP4 PCSK1N PDE3B PDIA6 PEA15 PEBP1 PFKL PFKP PGAM1 PGK1 PITRM1 PKM PLOD2 PLP1 PNMA2
PPID PRKCA PRNP PSMD6 PTBP3 QKI QRSL1 RAB25 RAB5C RAP1GDS1 RBP4 RCAN1 RFC2 RHOH RND1 RNF130 RPS4Y1 S100A2 S100A7 S100B SAMHD1 SCG2 SELENOT SEMA3B SEMA4D
SEPHS1 SERINC5 SGPL1 SH3YL1 SLC27A2 SLC2A3 SMAD7 SMAGP SNAP25 SNRNP25 SORBS3 SORT1 SOX10 SOX17 SPINK5 SPINT2 SPON1 SPTBN1 SRC SRGN SRSF1 SSR4 ST3GAL6 ST6GALNAC2 STAP2
STAT3 STMN2 TACSTD2 TARBP1 TCL1A TENM4 TERF2 TGFBR2 THOC7 TLR4 TMEM230 TPM4 TPX2 TYR TYRP1 UPF2 VANGL1 VAPB ZMYND11 ZNF91

Down-regulated or lower (247):
ABCC1, ABCC4, ABCC5, ACOX1, ACTA1, ACTC1, ACTN2, ADAM9, ADCY9, ADGRE5, ADIRF, ADSL, AEBP1, ANXA4, ARHGAP6, ARNT2, ASPN, ASS1, ATF3, ATP1A2, ATP2A1, ATP2A2, ATP2A3, ATP2B1, BAG2,
BEX3, BGN, C2CD2, C4BPA, CAMKK2, CASQ2, CCN1, CCNB2, CD302, CD55, CDK17, CHRNA1, CHST2, CILP, CKM, CKMT2, CMAS, COL16A1, COL1A2, COL3A1, COL5A2, COMT, CORO1B, CPA3, CPT1A,
CRP, CSRP3, CTH, DCLK1, DDAH1, DES, DKK1, DLK1, DNAJA3, DYNLT1, E2F2, EEF1A2, EFEMP1, EMP3, ENO3, EPS8, ETNK1, FBLN1, FBLN2, FGFR3, FLNC, FSTL1, FTH1, FXR1, GAREM1,
GC, GNA15, GOLT1B, GPNMB, GREM1, GSDMB, GSTA1, GSTM3, GUCY1A1, GULP1, HMGCS1, HMGN3, HMOX1, HOXC10, HOXC6, HSD17B6, HSPB3, HSPB8, IGFBP1, IKBKE, IL1R1, INHBA, ISLR, ISYNA1, ITM2A,
JAM3, KDELR3, KLHL41, KRAS, LAMA2, LBP, LDB3, LGALS3BP, LY6E, MAGEA1, MAGEA12, MAGEA3, MAGEA6, MAP3K7CL, MAST2, MB, MFAP2, MGP, MN1, MT1E, MT1M, MYBPC1, MYBPC2, MYH2, MYH3,
MYH8, MYL1, MYL2, MYL4, MYOM1, MYOT, MYOZ1, MYOZ2, NBEA, NCOA2, NID2, NLGN4X, NOTCH2NLA, NPTX2, NR4A1, NTRK2, NTS, NUDT11, NUP85, NUPR1, OLFM1, ORM1, OSR2, P3H2, PAPSS2,
PARP12, PCDH17, PCOLCE, PDE1A, PDE4A, PDGFD, PDGFRL, PDLIM3, PDLIM4, PDLIM5, PEG10, PELI1, PFKM, PGAP3, PIK3CA, PIR, PKIA, PLEKHM1, PLIN2, PLS3, PLTP, PLXNA1, PLXNB2, PLXND1, PRPS2,
PTP4A2, PTPRN2, PUDP, PYGM, RAB11FIP2, RAB9A, RABGGTB, RCN1, RELB, ROBO1, RRAS2, RTN2, RYR1, SEC14L1, SERPINA1, SFRP4, SGCE, SGK1, SHOX2, SLC35E2B, SLC38A1, SLC7A5, SLC7A8, SLN, SMPX,
SNAI2, SOCS1, SOHLH2, SPG7, SPON2, SQLE, STAT6, SUPV3L1, SYNC, SYNM, TCEAL9, TFRC, THBS4, TIMP1, TMED5, TMSB15A, TMT1A, TNFAIP6, TNNC1, TNNC2, TNNI1, TNNI2, TNNT1, TNNT3, TOB1,
TPM2, TPM3, TPSAB1, TPSB2, TRIO, TSC22D1, TSPAN4, TSPAN8, TSPO, TTN, TUBB6, UAP1, UROD, UST, VNN1, VWF, WDR13, WDTC1, XYLT1, ZEB1, ZFPM2, ZMYND8
